Organism: Homo sapiens
Source: Harmonizome dataset LINCS L1000 CMAP Signatures of Differentially Expressed Genes for Small Molecules
Set type: small molecule perturbation
Association: gene-small molecule associations by differential expression of gene following small molecule perturbation
Measurement: gene expression by L1000 assay

Increased expression (86):
ISG20 DCUN1D4 MFAP5 GADD45A INPP4B TNNT1 ATF3 XBP1 ASNS IGKV3-20 SLC7A7 STC2 CSGALNACT2 ARG2 GRB10 TM4SF4 GPM6B ANXA1 DDIT4 TXNL4B PDLIM5 AARS1 TES WARS1 PDGFA
CSTA SHMT2 MARS1 WT1 NUPR1 GOT1 SLC38A1 PCK1 CHAC1 CTH PMAIP1 PSAT1 UPP1 MTHFD2 IFRD1 XPOT ASS1 TSC22D3 ARHGEF2 SLC7A11 PCK2 CBS SLC7A1 GADD45B SST
CFD INHBE IL6ST MYC KRT23 1060P11.3 DCN ADIRF UGT2B28 HSPA1A PDCD4 IFI27 CDC42BPA LGALS4 TFF1 SAT1 CARS1 OGT CD40 EVI2A PYCR1 ATP2B1 TRIB3 PTGDS DDIT3
UGT2B15 KLK10 CEBPG PHGDH LMO4 JCHAIN SARS1 YARS1 DOK5 HERPUD1 ATF4

Decreased expression (49):
- FBXW2 (F-box and WD repeat domain containing 2)
- MTSS1 (MTSS I-BAR domain containing 1)
- COL6A3 (collagen type VI alpha 3 chain)
- NETO2 (neuropilin and tolloid like 2)
- NT5DC2 (5'-nucleotidase domain containing 2)
- FZD7 (frizzled class receptor 7)
- TLCD3A (TLC domain containing 3A)
- AQP3 (aquaporin 3 (Gill blood group))
- SRPX (sushi repeat containing protein X-linked)
- JADE2 (jade family PHD finger 2)
- TNC (tenascin C)
- CCNE2 (cyclin E2)
- TGFBR2 (transforming growth factor beta receptor 2)
- TGFBI (transforming growth factor beta induced)
- PNISR (PNN interacting serine and arginine rich protein)
- MERTK (MER proto-oncogene, tyrosine kinase)
- BAG3 (BAG cochaperone 3)
- MLEC (malectin)
- SPOCK1 (SPARC (osteonectin), cwcv and kazal like domains proteoglycan 1)
- CTSH (cathepsin H)
- RERE (arginine-glutamic acid dipeptide repeats)
- FUCA1 (alpha-L-fucosidase 1)
- MAN1C1 (mannosidase alpha class 1C member 1)
- SPTSSA (serine palmitoyltransferase small subunit A)
- FABP5 (fatty acid binding protein 5)
- EED (embryonic ectoderm development)
- CEMIP2 (cell migration inducing hyaluronidase 2)
- SNCA (synuclein alpha)
- BICD2 (BICD cargo adaptor 2)
- COL4A5 (collagen type IV alpha 5 chain)
- KDM5D (lysine demethylase 5D)
- TJP2 (tight junction protein 2)
- TUBB4B (tubulin beta 4B class IVb)
- RBPMS (RNA binding protein, mRNA processing factor)
- MTCL1 (microtubule crosslinking factor 1)
- NR2F1 (nuclear receptor subfamily 2 group F member 1)
- PLEKHF2 (pleckstrin homology and FYVE domain containing 2)
- NREP (neuronal regeneration related protein)
- BASP1 (brain abundant membrane attached signal protein 1)
- FNBP1 (formin binding protein 1)
- CBR3 (carbonyl reductase 3)
- KCNJ15 (potassium inwardly rectifying channel subfamily J member 15)
- STOM (stomatin)
- TIPARP (TCDD inducible poly(ADP-ribose) polymerase)
- CLCA2 (chloride channel accessory 2)
- TIMP3 (TIMP metallopeptidase inhibitor 3)
- SLC15A2 (solute carrier family 15 member 2)
- H2BC12 (H2B clustered histone 12)
- LYN (LYN proto-oncogene, Src family tyrosine kinase)

Set: BRD-K65955264_-666_A375_6.0_h_10.0_um
